Set: CPC006 H1299 6H-as605240-10.0
Species: Homo sapiens
Database: Enrichr library LINCS L1000 Chem Pert
Set type: genes differentially expressed after treatment with a drug or compound
Resource: https://clue.io/

Up-regulated or higher (81):
ZNHIT6, PPP2R5D, AKAP13, IGF1R, DUSP26, C6orf15, C2CD5, BTF3P11, CASP1, CEP97, BTN3A2, CMPK1, TMEM230, POLR2I, KCNK5, NALF2, CLEC16A, SNHG20, CCDC81, RARB, C6orf62, HDC, FBXO7, NR3C2, ASB4,
CPNE3, ATP6V1C1, HADHA, PTK2B, ITIH4, CENPN, CDHR1, TCAF1, UBR7, TBPL1, ZNF783, HLA-DRA, XPNPEP2, IGHM, IL21R, KLHL35, ALMS1, HTR3A, ATP6V0E1, LGI1, SLC25A4, TMEM132A, MPC2, CCDC25, BCAM,
GNL3L, RTN3, ITCH, ASPN, L1CAM, ENPP1, ARHGAP28, ERLIN1, ITGA8, NCR1, PSRC1, TXLNA, APEH, ABHD2, NR3C1, NUP93, TAOK2, ARID4B, DLGAP2, CDKN2D, ZNHIT2, ADRA1A, AVEN, CBLL1, INTS9,
CDC14B, CHD4, JMJD7, IL16, MARS1, CTRB2

Down-regulated or lower (74):
- ACSBG1 (acyl-CoA synthetase bubblegum family member 1)
- ADK (adenosine kinase)
- AK2 (adenylate kinase 2)
- AKR1B1 (aldo-keto reductase family 1 member B)
- ALX3 (ALX homeobox 3)
- APBB2 (amyloid beta precursor protein binding family B member 2)
- ARF1 (ARF GTPase 1)
- ARHGAP19 (Rho GTPase activating protein 19)
- ARHGAP22 (Rho GTPase activating protein 22)
- ARHGAP25 (Rho GTPase activating protein 25)
- AURKA (aurora kinase A)
- BCAN (brevican)
- BCAT1 (branched chain amino acid transaminase 1)
- BCL7A (BAF chromatin remodeling complex subunit BCL7A)
- BCR (BCR activator of RhoGEF and GTPase)
- BUB1 (BUB1 mitotic checkpoint serine/threonine kinase)
- C2orf68 (chromosome 2 open reading frame 68)
- CA4 (carbonic anhydrase 4)
- CACNB1 (calcium voltage-gated channel auxiliary subunit beta 1)
- CARMIL1 (capping protein regulator and myosin 1 linker 1)
- CCDC30 (coiled-coil domain containing 30)
- CCL5 (C-C motif chemokine ligand 5)
- CCP110 (centriolar coiled-coil protein 110)
- CDC40 (cell division cycle 40)
- CDH10 (cadherin 10)
- CDK6 (cyclin dependent kinase 6)
- CDK7 (cyclin dependent kinase 7)
- CFAP410 (cilia and flagella associated protein 410)
- CHMP1B (charged multivesicular body protein 1B)
- CHMP6 (charged multivesicular body protein 6)
- CHPT1 (choline phosphotransferase 1)
- CIB2 (calcium and integrin binding family member 2)
- CLEC4M (C-type lectin domain family 4 member M)
- CLEC7A (C-type lectin domain containing 7A)
- CNPY2 (canopy FGF signaling regulator 2)
- CTBP2 (C-terminal binding protein 2)
- CTTN (cortactin)
- DDX49 (DEAD-box helicase 49)
- DKK3 (dickkopf Wnt signaling pathway inhibitor 3)
- DLEC1 (DLEC1 cilia and flagella associated protein)
- DOC2B (double C2 domain beta)
- DPF2 (double PHD fingers 2)
- EHMT1 (euchromatic histone lysine methyltransferase 1)
- EIF5A (eukaryotic translation initiation factor 5A)
- EPHA3 (EPH receptor A3)
- FAM149B1 (family with sequence similarity 149 member B1)
- FAM153A (family with sequence similarity 153 member A)
- FGD1 (FYVE, RhoGEF and PH domain containing 1)
- FXYD5 (FXYD domain containing ion transport regulator 5)
- GLP2R (glucagon like peptide 2 receptor)
- GNAT3 (G protein subunit alpha transducin 3)
- GTF3C2 (general transcription factor IIIC subunit 2)
- GTSE1 (G2 and S-phase expressed 1)
- HCN2 (hyperpolarization activated cyclic nucleotide gated potassium and sodium channel 2)
- HDAC6 (histone deacetylase 6)
- HLA-DMA (major histocompatibility complex, class II, DM alpha)
- HS3ST1 (heparan sulfate-glucosamine 3-sulfotransferase 1)
- HSD17B11 (hydroxysteroid 17-beta dehydrogenase 11)
- HTRA1 (HtrA serine peptidase 1)
- IKBKB (inhibitor of nuclear factor kappa B kinase subunit beta)
- IKBKE (inhibitor of nuclear factor kappa B kinase subunit epsilon)
- IL4R (interleukin 4 receptor)
- KRT10 (keratin 10)
- LINC01565 (long independently transcribed non-coding RNA 1565)
- LPGAT1 (lysophosphatidylglycerol acyltransferase 1)
- NIPSNAP1 (nipsnap homolog 1)
- NUP160 (nucleoporin 160)
- PRAF2 (PRA1 domain family member 2)
- SESN1 (sestrin 1)
- SH3BP5 (SH3 domain binding protein 5)
- SMNDC1 (survival motor neuron domain containing 1)
- XPO7 (exportin 7)
- YJU2 (YJU2 splicing factor homolog)
- ZMIZ1 (zinc finger MIZ-type containing 1)
